# Tranilast_NCI-H1573

Organism: Homo sapiens
Source: Harmonizome dataset Tahoe Therapeutics Tahoe 100M Perturbation Atlas
Set type: drug perturbation
Association: gene-drug perturbation associations by differential expression of gene following drug perturbation
Measurement: gene expression by RNA-seq

Tranilast perturbation in NCI-H1573 cell line (Tahoe Therapeutics)

Increased expression (100):
INTS6 PTPRM PDLIM5 ANKRD10 PDE4D PHLDB2 DENND4A SHANK2 MYO5B AP1S3 HOMER1 ZSWIM6 SPIRE1 SAMD4A TUFT1 MYO1D GULP1 GLS2 VCL SENP5 MCTP1 AGAP1 KDM3B NUP98 PTPRN2
CAMTA1 GPCPD1 PMM2 HIVEP2 LRP1B SLC20A2 ABTB2 NCOA3 LRP12 CATSPERB TMEM184B LPP SLC9A1 EEF1A1 ERI2 NRIP1 NABP1 AEBP2 GPC5 LARP1B PLEKHB2 UGGT2 TBC1D8 PLSCR2 KRT86
ST14 GOSR2 WNT2B CCDC138 CDR2 EPS8 ARHGEF4 SLC7A11 BCAR3 CYSTM1 TRIM72 SH3D19 FBXO34 C1S TTC27 NTN4 MTHFD2L BICD1 CEMIP NSUN6 CAMK2D MAML2 AGO3 MOSMO TNS3
RERE DHX15 RBM19 GON4L CNOT1 ZNF407 DOCK4 PTPRK PIGG SETX MCF2L NEU3 MCL1 ABL2 ITPR3 TIAM2 TCF20 TRAPPC8 CARS2 CDK13 SRGAP1 XG KPNA4 HAP1 NAA15

Decreased expression (100):
- GAPDH (glyceraldehyde-3-phosphate dehydrogenase)
- ERO1A (endoplasmic reticulum oxidoreductase 1 alpha)
- MT2A (metallothionein 2A)
- HSP90B1 (heat shock protein 90 beta family member 1)
- NDRG1 (N-myc downstream regulated 1)
- FAM13A (family with sequence similarity 13 member A)
- RPS3 (ribosomal protein S3)
- TXNRD1 (thioredoxin reductase 1)
- FTL (ferritin light chain)
- PABPC1 (poly(A) binding protein cytoplasmic 1)
- TMSB10 (thymosin beta 10)
- PTMA (prothymosin alpha)
- LDHA (lactate dehydrogenase A)
- FTH1 (ferritin heavy chain 1)
- PKM (pyruvate kinase M1/2)
- CAV1 (caveolin 1)
- CYP24A1 (cytochrome P450 family 24 subfamily A member 1)
- P4HA1 (prolyl 4-hydroxylase subunit alpha 1)
- SEC61G (SEC61 translocon subunit gamma)
- PHLDA1 (pleckstrin homology like domain family A member 1)
- LOC112694756 (uncharaterized LOC112694756)
- TPT1 (tumor protein, translationally-controlled 1)
- STC1 (stanniocalcin 1)
- GPRC5A (G protein-coupled receptor class C group 5 member A)
- RPS6 (ribosomal protein S6)
- EIF1 (eukaryotic translation initiation factor 1)
- RPLP1 (ribosomal protein lateral stalk subunit P1)
- ANKRD12 (ankyrin repeat domain 12)
- NAMPT (nicotinamide phosphoribosyltransferase)
- S100A10 (S100 calcium binding protein A10)
- ENO1 (enolase 1)
- RPS8 (ribosomal protein S8)
- RPS12 (ribosomal protein S12)
- RICTOR (RPTOR independent companion of MTOR complex 2)
- RPL37A (ribosomal protein L37a)
- RBPJ (recombination signal binding protein for immunoglobulin kappa J region)
- RPS25 (ribosomal protein S25)
- GCLC (glutamate-cysteine ligase catalytic subunit)
- RPL12 (ribosomal protein L12)
- CXCL8 (C-X-C motif chemokine ligand 8)
- RPLP0 (ribosomal protein lateral stalk subunit P0)
- MT1X (metallothionein 1X)
- RPL34 (ribosomal protein L34)
- CDCP1 (CUB domain containing protein 1)
- PDIA3 (protein disulfide isomerase family A member 3)
- PRRC2C (proline rich coiled-coil 2C)
- RPL11 (ribosomal protein L11)
- DDX17 (DEAD-box helicase 17)
- KMT2E (lysine methyltransferase 2E (inactive))
- NFKBIA (NFKB inhibitor alpha)
- SEMA4B (semaphorin 4B)
- RPS19 (ribosomal protein S19)
- RPS23 (ribosomal protein S23)
- RPL19 (ribosomal protein L19)
- ANKRD37 (ankyrin repeat domain 37)
- B2M (beta-2-microglobulin)
- RPL8 (ribosomal protein L8)
- UBC (ubiquitin C)
- P4HB (prolyl 4-hydroxylase subunit beta)
- CSTB (cystatin B)
- ZMYND8 (zinc finger MYND-type containing 8)
- MXI1 (MAX interactor 1, dimerization protein)
- RACK1 (receptor for activated C kinase 1)
- PDE8A (phosphodiesterase 8A)
- RPL23 (ribosomal protein L23)
- SLC25A37 (solute carrier family 25 member 37)
- RPS27A (ribosomal protein S27a)
- SLC38A1 (solute carrier family 38 member 1)
- CSNK1A1 (casein kinase 1 alpha 1)
- NGLY1 (N-glycanase 1)
- MKNK2 (MAPK interacting serine/threonine kinase 2)
- S100P (S100 calcium binding protein P)
- TMEM165 (transmembrane protein 165)
- KMT2A (lysine methyltransferase 2A)
- FHIP1A (FHF complex subunit HOOK interacting protein 1A)
- GNPDA1 (glucosamine-6-phosphate deaminase 1)
- ZNF292 (zinc finger protein 292)
- CES1 (carboxylesterase 1)
- MORF4L2 (mortality factor 4 like 2)
- IER3 (immediate early response 3)
- S100A9 (S100 calcium binding protein A9)
- HILPDA (hypoxia inducible lipid droplet associated)
- CCNI (cyclin I)
- RPS24 (ribosomal protein S24)
- RPL36 (ribosomal protein L36)
- CALM1 (calmodulin 1)
- EGR1 (early growth response 1)
- POFUT4 (protein O-fucosyltransferase 4)
- RPL35A (ribosomal protein L35a)
- YBX3 (Y-box binding protein 3)
- BTG1 (BTG anti-proliferation factor 1)
- ERRFI1 (ERBB receptor feedback inhibitor 1)
- CIB1 (calcium and integrin binding 1)
- BRWD1 (bromodomain and WD repeat domain containing 1)
- WDR45B (WD repeat domain 45B)
- RPLP2 (ribosomal protein lateral stalk subunit P2)
- SEPTIN2 (septin 2)
- ARID4B (AT-rich interaction domain 4B)
- MKI67 (marker of proliferation Ki-67)
- IGFBP3 (insulin like growth factor binding protein 3)
